LJP008 A549 24H-mocetinostat-1.11
Homo sapiens, Enrichr library LINCS L1000 Chem Pert

Set type: genes differentially expressed after treatment with a drug or compound
Resource: https://clue.io/

Up-regulated or higher (45):
- ADD3 (adducin 3)
- ADGRG1 (adhesion G protein-coupled receptor G1)
- AKAP12 (A-kinase anchoring protein 12)
- AREG (amphiregulin)
- ARG2 (arginase 2)
- ATF3 (activating transcription factor 3)
- CD36 (CD36 molecule (CD36 blood group))
- CD55 (CD55 molecule (Cromer blood group))
- CRISPLD2 (cysteine rich secretory protein LCCL domain containing 2)
- CSRP2 (cysteine and glycine rich protein 2)
- FABP4 (fatty acid binding protein 4)
- FADS3 (fatty acid desaturase 3)
- FHL1 (four and a half LIM domains 1)
- FILIP1L (filamin A interacting protein 1 like)
- FOSB (FosB proto-oncogene, AP-1 transcription factor subunit)
- FZD5 (frizzled class receptor 5)
- HMOX1 (heme oxygenase 1)
- HSPA6 (heat shock protein family A (Hsp70) member 6)
- IER3 (immediate early response 3)
- ISG15 (ISG15 ubiquitin like modifier)
- L1CAM (L1 cell adhesion molecule)
- LDLR (low density lipoprotein receptor)
- LGALS3BP (galectin 3 binding protein)
- MAFF (MAF bZIP transcription factor F)
- NDRG1 (N-myc downstream regulated 1)
- NFIL3 (nuclear factor, interleukin 3 regulated)
- NMU (neuromedin U)
- NR4A1 (nuclear receptor subfamily 4 group A member 1)
- OSBPL10 (oxysterol binding protein like 10)
- PLAT (plasminogen activator, tissue type)
- RCAN1 (regulator of calcineurin 1)
- RHOB (ras homolog family member B)
- RPS6KA1 (ribosomal protein S6 kinase A1)
- SERPINE1 (serpin family E member 1)
- SERPINE2 (serpin family E member 2)
- SLC2A3 (solute carrier family 2 member 3)
- SLC38A1 (solute carrier family 38 member 1)
- SPINT1 (serine peptidase inhibitor, Kunitz type 1)
- SPINT2 (serine peptidase inhibitor, Kunitz type 2)
- SYNGR3 (synaptogyrin 3)
- TIAM1 (TIAM Rac1 associated GEF 1)
- TIMP3 (TIMP metallopeptidase inhibitor 3)
- TNFRSF21 (TNF receptor superfamily member 21)
- TPST2 (tyrosylprotein sulfotransferase 2)
- TUBB2B (tubulin beta 2B class IIb)

Down-regulated or lower (17):
AKR1C1, ALDH3A1, ATF5, AUTS2, CCND2, CNR1, CTBP1, DKK1, HDGFL3, JADE2, KRT5, KRT6A, PXMP2, SENP6, TP53, ZBTB18, ZIC1
